Gene set: 44'-Methylenedianiline-81 mg/kg in Corn Oil-Rat-Kidney-5d
Species: Rattus norvegicus
Database: Enrichr library DrugMatrix
Set type: genes differentially expressed in rat or human cells and tissues after a compound
Resource: https://ntp.niehs.nih.gov/drugmatrix/

Up-regulated or higher (261):
Nlgn2, Adora3, Ctsh, Gsta2, Kmt2e, Hipk2, Wdfy1, Gadd45a, Ppargc1a, Pdpk1, Ccng1, Espn, Gpatch8, Depp1, Mrpl18, Stat3, Slc4a4, Casr, Mgat3, Alcam, Mau2, Ddx6, Pgap6, Dnajb9, Gpm6a,
Klf4, Hspa5, Clcn1, Banf1, Perp, Hand1, Rbm25l1, Cul3, Cyp2e1, Mmp2, Add3, Cldnd1, Glul, Fkbp5, Ccdc86, Abcc1, Ahdc1, Ints13, Srrm2, Med1, Rps5, Wdr37, Rassf5, Spon1, Usp2,
Ppp3ca, Mrpl43, Pdia3, Ipmk, Foxa3, Epcam, Mag, Zfp36l1, Trio, Tacr1, Tpp1, Pnrc1, Mgst1, Nr2f2, Inhbe, Dusp2, Pcmtd2, Kcna2, Gldc, Mef2a, Chd4, Mxd4, Wbp1l, Aamdc, Mtmr9,
Vapb, Src, Mpp1, Kmt5a, Qki, Zbtb7a, Per1, Fos, Il6st, Desi2, Cblb, Galnt2, Atp2b1, Rab8b, Xylb, Tcf4, Acta2, Abi1, Pxmp4, Sert1, Nup214, Nudt18, Gpr21, Stx7, Nptxr,
Jun, Papola, Cavin1, Npm1, Fam120a, Scn4a, Nfib, Trrap, Klf6, Prph, Tnrc6b, Asic3, Lrp2, Cideb, Plpp3, Pabir1, Calml4, Msl2, Klf9, Ddx24, Dgkg, Ybx1, Tob2, Pecr, Stt3b,
Rcor1, Top1, Cdc50a, Ppp4r3a, Secisbp2l, Pts, Isg20l1, Gpn2, Bcr, Brd2, Jade1, Asb8, Abtb2, Cdc42, Mgll, Csde1, Abcc4, Arhgef12, Kdm5b, Plagl1, Bach1, Cpne3, Psmd4, Smad5, Clic2,
Ube2b, Btg2, Rhoa, Glod5, Magt1, Tsn, Asxl1, Purb, Pigr, Camk2g, Avpr2, Dapk1, Palm2akap2, Hrg, Syt17, Maf, Eps8, Slc6a8, Capn15, Anp32a, Slc7a12, Popdc2, Camk2n1, Txnip, UGT1A6,
Pkd2, Ednrb, Ibsp, Sertad2, Tor1aip1, Gapvd1, Hip1, Lman1, Tspyl4, Mrpl28, Pcsk7, Cxxc5, Irf2bpl, Cbx6, Cisd2, Chd7, Pum1, LOC682217, Vps51, Map3k12, Bmpr2, Son, Adamts1, Papss1, Faap24,
Lrp6, Lamp2, Arl8a, Klf7, Cyp26b1, Hmga2, Nf1, Psma4, Dyrk2, Sc5d, Pdlim5, Eif3a, Rbms3, Fzd5, Hectd1, Dusp7, Mrps5, Vdr, Mecom, Slc25a30, Acsl1, Msi2, Dst, Myo9b, Oxr1,
Baat, Jmjd1c, Dnajc3, Ccnt2, Cd47, Cpd, Tnf, Cdk19, Mtdh, Mycbp2, Rai14, Cyp1a1, Sars1, Tagln2, Slc4a1, Tns1, Man2a1, Scd2, Lmbrd1, Cdkn1c, Creg1, Pgap2, Dcn, Zfp36, Slc17a5,
Tsc22d4, Ghdc, Rabl6, Ctsl, Gda, Adipor2, Pld2, Uty, Chst10, Flna, Alpk3

Down-regulated or lower (339):
Aadat, Abhd14b, Abhd17c, Acaa2, Acadl, Acadm, Acsl4, Acsm2, Acss2, Acy1, Adss2, Auh, Agrn, Agxt2, Ahcy, Aifm1, Akr1a1, Aldh6a1, Ankrd13c, Anp32e, Anpep, Apcs, Apoe, Apoo, Arl2bp,
Aspa, Atp5f1a, Atp5f1c, Atp5f1d, Atp5mc1, Atp5mc2, Atp5mc3, Atp5mf, Atp5pb, Atp5po, Atp6ap2, Atp6v0e2, Babam2, Bckdhb, Bdh2, Bkgd, Bpnt1, Bri3, Btbd1, Btf3, Bzw1, C18h18orf32, C1qbp, Calm2, Calm3,
Ccni, Cd63, Cdo1, Cela1, Ces1c, Chpt1, Churc1, Ciapin1, Cib1, Cisd1, Cisd3, Clpx, Cltrn, Cmbl, Cmpk1, Cndp1, Coa5, Col4a1, Cops9, Cox7a2l, Cox7b, Crtap, Cryz, Cstb, Cth,
Cuta, Cxcl12, Cyb5a, Cycs, Cyp4a8, Dcxr, Decr1, Defb1, Degs1, Dio1, Dmgdh, Dnaja2, Dnpep, Dpp4, Dpp7, Dram2, Dstn, Dus1l, Echs1, Eci3, Eef1b2, Egf, Eif4g2, Enpep, Esd,
Ethe1, Etnk1, Ezr, Fbln5, Fbp1, Fbxo9, Fh, Fmc1, Fmo1, Fmo3, Folr1, Fth1, Fuom, Fxyd2, G0s2, G6pc1, Gabarap, Galnt11, Gamt, Gatm, Gc, Gclc, Gclm, Gdi2, Glb1,
Gpx3, Grhpr, Grpel1, Gss, Gsta3, Gstp1, Gucy1b2, Guk1, Haao, Hacl1, Hadh, Hadhb, Hao2, Hbs1l, Hddc3, Hexa, Higd2a, Hnmt, Hprt1, Hsbp1, Hspa8, Hspe1, Iah1, Idh3g, Igfbp5,
Immt, Ing4, Itpa, Ivns1abp, Kgd4, Khk, Kiaa1191, Kifc1, Klk1b3, Pnp, Krt7, Lactb2, Lamtor1, Ldha, Ldhb, Ldhd, Lhpp, LOC103690178, LOC690109, Lrpap1, Maf1, Mat2b, Mccc1, Mcee, Mcrip2,
Mdh2, Mesd, Mgat4b, Mgp, Micos10, Mif, Mpc1, Mpst, Mrfap1, Mrpl15, Mrpl17, Mrpl41, Mrpl53, Mrps12, Mrps16, Mrps23, Mrps24, Mrps25, Mrps33, Mrps35, Msrb1, Mtarc2, Mtch2, Mtmr6, Nat8f3,
Ndfip1, Ndufa10l1, Ndufa3, Ndufa5, Ndufaf8, Ndufb10, Ndufb11, Ndufb5, Ndufb8, Ndufs7, Ndufv2, Nedd8, Nherf1, Nipsnap1, Nit1, Nit2, Nme2, Nnt, Npc2, Nrep, Nudt4, Odc1, Osgin1, Oxa1l, Pacc1,
Pah, Pbld1, Pcbp1, Pcca, Pccb, Pck1, Pdcd6ip, Pex5, Pfdn5, Pgam1, Pgk1, Pgrmc1, Phb2, Pkig, Plac8, Plekhb2, Plpbp, Plrg1, Pmpca, Pnpla2, Pnrc2, Ppp1cc, Prdx1, Prdx2, Prr14,
Psat1, Psmb3, Psph, Pttg1ip, Pyroxd2, Rab11a, Rab29, Rab5if, Rack1, Rbm39, Rbp1, RGD1561181, RGD1564906, Rida, Rnasek, Rnf5, Rpl10, Rpl23, Rpl29, Rpl32, Rpl39, Rps11, Rps15, Rps17, Rps19,
Rps20, Rps3a, Rps6, Rps8, Rpsa, Samm50, Sar1b, Scnm1, Scoc, Sdhb, Sdhd, Sec31a, Selenof, Selenop, Sephs2, Serf2, Serp1, Slc19a1, Slc22a1, Slc22a18, Slc22a2, Slc25a10, Slc25a3, Slc37a4, Slc3a1,
Slco1a1, Smagp, Smim7, Snw1, Snx3, Sod1, Sostdc1, Sparc, Stmn1, Stmp1, Sub1, Sult1c2a, Sumo3, Taldo1, Tbca, Tcp1, Tff3, Thnsl2, Tmbim6, Tmem14c, Tmem256, Tmem50a, Tmlhe, Tnip1, Trappc1,
Trappc6a, Tspan3, Tst, Txn1, Umod, Upb1, Uqcrc2, Uqcrh, Use1, Vdac2, Vmp1, Vps29, Washc3, Zfand6
